Set: RP11-473M20.14-ASO_G0263072_05-DEGs
Species: Homo sapiens
Database: Enrichr library FANTOM6 lncRNA KD DEGs
Set type: genes differentially expressed after knockdown, knockout, mutation or overexpression of the named gene
Resource: https://fantom.gsc.riken.jp/6/

Up-regulated or higher (76):
SNORA13, SNHG1, CCNG1, NOA1, RPL27A, GID4, ZNF433-AS1, H3C15, ZNF568, ZNF726, RPL27AP6, E2F2, C9orf43, PPP6R3, RPS6, BCLAF1, SNORD48, RPL26P27, SNHG32, MIR4449, WHAMM, RPL24, ZNF578, RRAGB, ZNF836,
TYMSOS, TMEM107, ZNF528-AS1, KYNU, RNF19B, HSH2D, DANCR, HNRNPD-DT, PCLAF, RPL39, H2AC25, RPL17P7, GIN1, EML2-AS1, ZNF738, SNHG5, ZNF560, BTN3A3, RIPK2, C11orf71, EEF1G, EIF3L, ZNF583, HSD17B11, RPL3P2,
SUGCT, TXNRD1, PRIM1, RFX5, AGA, ZNF677, SLC7A11, DGKA, TMEM116, BTN3A2, MACO1, PRR11, HNRNPA1, GAS5, THRAP3, PSCA, ZNF107, CD55, SNORA26, HNRNPA1L2, MIR4638, RPL13A, TTLL3, RPL23, CELF2,
ZNF273

Down-regulated or lower (104):
SLC1A3, CRIP1, CPXM1, LGALS3, AFDN, COL6A1, IGFBP4, TDRD7, ACKR3, RGCC, CXCL1, OSBPL5, EP400P1, COL16A1, PNPLA3, IL17RE, SLC38A2, ACSS2, TRIT1, MXRA5, ZNF133, TES, AGRN, TMEM47, ARL4D,
IFITM10, NAB2, DKK1, ID2, RAD50, ALCAM, ATP9B, FOXK1, MDN1, TMEM260, ITGB8, CIZ1, TUBA1A, PLAU, LRRC15, ELFN2, MICAL2, GINS4, PLXNC1, ANKRD12, FLNB, SOCS1, USP37, GLIPR2, GFPT2,
MACROH2A2, RAB38, MMP11, F10, F2R, MSRB2, KDM1B, PTGS1, CARNMT1, ADAM19, TMEM87B, CHPF2, SLC38A4, ITGA11, CYGB, TGM2, SLC7A14, ITGA8, DACT1, ARHGEF40, EGFL7, NDRG1, DYRK1A, OGFRL1, LXN,
PEG10, RIPOR2, SPIN4, EMB, HSPA4L, HNRNPAB, ALDH1L2, TCIM, TRPM4, CD248, DNAL1, CTHRC1, CCN1, RNF150, IGFBP3, PARVB, MFAP4, ZNF536, ZNF469, PPP1R3C, CLEC3B, HMGCS1, BNC2-AS1, DENND3, CYBA,
RNF152, HIVEP3, ADAMTS14, EPB41L1
